Organism: Homo sapiens
Source: ChEA3 benchmark signatures
Content: genes that go down after a single transcription factor is knocked out, knocked down or overexpressed (GEO study)

Genes (243):
KIF18B, TMEM120A, BORCS5, SLC38A3, KCNN2, DAO, HEXIM2, TPM1, PPP1R16A, IL33R, GBP2, FHIP1B, DUSP5, IL7, RGL1, TTPA, DGAT2, VCAN, FMO5, TUBB2B, S100A4, CCN2, OLFML1, TMEM141, KLF6,
ADH1A, ZNF385B, PRSS23, TNS4, LMBR1L, ANXA13, AFM, PAFAH1B3, ATAD3B, PDE6C, ID3, PON1, TM4SF5, HSPB1, BMP2, LGALS7B, KLB, AASS, ANKRD1, CYP7A1, PROCR, SPP2, CCN1, MID1IP1, SCARNA17,
SIPA1L2, PCBP4, TSC22D3, SERPINH1, NFKBIZ, CLDN14, ACY3, LITATS1, ID1, PROZ, FILIP1L, ARL4C, ARHGEF26, CYB5R2, CIDEB, PF4V1, DUSP10, TRBC1, SLC2A2, SACK1D, H2AC8, PKLR, MAD1L1, KRT81, FOXA3,
CD163L1, LAT2, WDR47, PGLYRP2, GTPBP6, TUBA1A, CCDC68, TCEAL3, CA2, NAA80, TGFBR3, GPT, RDH12, GTF2IRD1, SFXN2, PCDHB14, PCYT2, CERS4, H3C10, ZNF618, OXTR, SCGN, CORO2A, H2BC21, PCED1B,
CBLN3, TRIP13, TM4SF1, ARG2, DOLPP1, CXCL2, ZNF608, ALDOB, KIAA0408, MAMLD1, ZFAT, CAPN5, DARS2, RCAN2, ZGPAT, ODC1, GNMT, CDH6, CLDN2, CRIP2, SORBS3, MEIS2, ANXA9, BCL7C, PWWP3B,
DKK1, FST, RBMXL1, FLRT3, OOEP, H2AC18, INPP5A, LIME1, RAMP1, SRD5A2, F10, ADH6, UNC5CL, DUSP6, PIK3R1, TNFRSF11B, ASCL1, LECT2, TH, ECM1, IER3, TRIM47, CXCL10, CEP55, SLC27A3,
ASB9, ETNK2, SHISA4, GUSBP3, WEE1, NR0B2, TNIK, DEPDC1, PPP1R3C, GUCA2B, DHRS13, CLUHP3, EMP3, ABAT, PNRC2, MCHR1, H4C15, CA3, LRIG3, H2BC8, BHMT, RNF186, HMCN1, CDCA3, PRSS2,
TNFSF11, SLC22A1, DYNLT5, ZNF225, TNFSF13B, AGXT2, RETREG1, TENT5A, GPR88, BCL2A1, MRC1, SCG5, ADH1B, PCDH9, OTC, PRR15L, SERPINB2, GATA6-AS1, MAFB, FAM24B, RGS2, GEM, AKR7A3, SERPINA7, FMO1,
CORO1B, BUB1B, KRT222, MN1, CD163, NR3C2, PEX11G, H2BC4, MAB21L2, SPON2, ENHO, GUCY1B1, ST6GAL1, JUP, DIRAS3, KCNJ8, SEC14L1P1, GBA3, PPM1K, IRF6, H2AC7, MAP3K5, PAQR6, S100A3, ADGRG7,
PRODH, CXCL1, RND1, MEIG1, CCL2, NEU4, CPN1, PSD4, TCF7L1, H2AC19, EPHX2, DNAJB2, DOK7, PSRC1, ZC3H12A, F2RL1, TMEM191A, C6

Experiment: PPARA ACTIVATION HUMAN GSE17251 CREEDSID GENE 501 DOWN
